# GSE142210 11 V 5 PANOBINOSTAT HUMAN

Organism: Homo sapiens
Source: Enrichr library RummaGEO DrugPerturbations 2025
Set type: genes differentially expressed after treatment with a drug or compound
Resource: https://rummageo.com/

Up-regulated or higher (783):
AARS1 ABCD4 ABCF3 ABHD3 ABHD4 ABL2 ACADVL ACO2 ACOX1 ACSS1 ACTR8 ACVR1 ADAM17 ADAMTS1 ADAMTS6 ADGRG1 ADRM1 AEN AGO2 AHSA1 AIFM2 AKT1S1 ALDH2 ALG11 ALG12
ALKBH5 ALKBH6 ALS2 AMIGO2 AMMECR1 AMMECR1L AMPD2 ANKRD13A ANKRD39 AP3S2 AP4B1 AP5Z1 APBA3 APOOL ARFGAP1 ARFGEF3 ARHGAP25 ARHGAP29 ARHGEF2 ARIH2 ARL8A ARMCX3 ARRDC4 ASB1 ASB5
ASB6 ASNS ASPH ATF3 ATF4 ATG13 ATG2B ATG4B ATP2A2 ATP6V0A1 ATP9A ATPAF2 AVL9 B3GNT5 B4GALT1 BAG3 BAHD1 BBS5 BCAR3 BCL6 BCL7A BDH1 BET1L BIN1 BLTP3A
BRF2 BSDC1 BYSL C3orf52 C6orf62 C6orf89 CADPS2 CALCOCO2 CALR CAMK2G CARS1 CASP4 CCDC149 CCDC47 CCN2 CCNYL1 CCPG1 CCSER2 CDC42EP3 CDK2AP2 CDKL5 CDKN2B CDR2 CEBPB CEBPG
CENATAC CHAC1 CHST1 CKAP4 CLCN7 CLINT1 CLN8 CLTB CLU CMKLR2 CNNM4 COASY COG3 COPA COPG1 CORO2B COX19 COXFA4L2 CPEB1 CPEB2 CPTP CRCP CRELD1 CRELD2 CRMP1
CRY2 CRYBA2 CSGALNACT2 CSNK2A2 CTNNA1 CUL1 CUL4A CXCL3 CXCL8 CYB5D1 CYB5R1 CYP4F11 DAB2 DCTN4 DCUN1D2 DCUN1D3 DDA1 DDIT3 DDIT4 DDR2 DDX49 DDX56 DEDD2 DENND5A DGKG
DHDDS DHX36 DLGAP3 DNAJB1 DNAJB11 DNAJB2 DNAJB4 DNAJB9 DNAJC3 DNAJC5 DNAJC6 DNPEP DNTTIP2 DOHH DOK1 DRD5 DUSP12 DUSP16 DUSP4 DUSP5 DYNC1I1 DYNLL2 DYRK4 E2F3 EARS2
ECPAS EDEM1 EEF2 EFEMP1 EGF EIF1 EIF2AK3 EIF3B EIF3C EIF3J EIF4EBP1 ELAC2 ELAPOR1 ELL EMP1 ENTPD7 EPG5 EPHB3 EPRS1 ERCC3 ERO1B ERP44 ETS2 ETV3 ETV4
ETV5 F2RL2 FAM110B FAM114A1 FAM168B FAM219A FAM241B FAM53C FBN2 FBXO16 FBXO25 FBXO32 FBXO42 FBXW11 FBXW5 FGF13 FICD FKBP11 FLYWCH1 FNDC3B FOXJ3 FST FTH1 FTSJ1 FXR2
FXYD5 FYN FYRD1 GABARAPL1 GADD45A GADD45G GAN GAREM2 GARS1 GATC GCC1 GCLC GCNT2 GCNT3 GDF15 GFPT1 GFPT2 GID4 GK GMPPA GMPPB GNAQ GNPDA1 GORASP2 GOSR1
GOSR2 GPATCH2 GPR107 GPT2 GRB10 GTF3C4 GZF1 HACE1 HAGH HAPSTR1 HEATR5A HELB HELZ HERPUD1 HID1 HKDC1 HLX HM13 HMGA1 HMOX1 HPD HSD17B4 HSP90AA1 HSP90AB1 HSPA12A
HSPA1A HSPA1B HSPA5 HSPA6 HSPA9 HSPB1 HSPB8 HSPH1 HYOU1 IARS1 IBTK IER3 IER5 IFRD1 IL12A IL1R1 IL31RA IMPDH1 INHBA INHBB INHBE INSR IPO13 IPPK IQCB1
IRAK1 IRS2 ISL2 ITCH ITGB3 ITPKC JMJD6 JOSD1 JUN KAT7 KATNB1 KCNG1 KCNH8 KCTD5 KDM4A KIAA0319 KIAA0930 KIF1B KIZ KLF15 KLF4 KLHL18 KLHL21 KLHL36 KRABD4
KRTAP2-3 L3MBTL2 LARP1B LARP4 LGALS8 LHFPL2 LIN37 LIN54 LOC102724560 LONP1 LOX LPCAT1 LPIN2 LRRC41 LRRC47 LRRC8E LRRFIP2 LTO1 LURAP1L LZTFL1 MACO1 MAFF MAFG MAFK MANF
MAP1LC3B MAP1LC3B2 MAP2K1 MAP2K2 MAPKAPK2 MAPKAPK5 MAPRE3 MARCHF8 MARS1 MBD1 MBNL2 MBOAT4 MBTPS1 MCFD2 MCUR1 MED22 MED8 METAP2 METRNL METTL22 MFSD2A MGAT5 MICAL2 MID2 MINDY4
MLLT11 MMP24 MOB2 MOB3C MOK MPV17L2 MSN MSTO1 MTDH MTHFD1L MTHFD2 MTMR10 MTNAP1 MTRF1L MXD1 MXD4 MYC N4BP2 N4BP2L2 NAA25 NAMPT NAP1L2 NAPB NAPSA NARS1
NAT9 NAXD NCF2 NCK2 NCKAP1 NCLN NCOA3 NDEL1 NECAB3 NEDD4 NEDD4L NEK1 NFXL1 NGF NIBAN1 NIPAL3 NKIRAS2 NKX6-1 NMT1 NPC1 NPLOC4 NRCAM NRG1 NSFL1C NSMAF
NSUN2 NUCB2 NUPR1 NXPE3 OAF ODR4 OGFOD2 OLIG2 ORC3 OSBP OSBPL2 OSBPL6 OSMR P4HB PACSIN2 PAFAH1B1 PAPSS2 PCDH1 PCK2 PCSK5 PCYT1A PCYT1B PDIA3 PDIA4 PDIA5
PDXDC1 PDXK PEA15 PELI3 PGM3 PHEX PHF1 PHGDH PHLDA3 PHTF1 PI4K2A PITHD1 PITPNA PITRM1 PKN2 PLAA PLAUR PLEKHF1 PLEKHM3 PLK3 PLOD2 PLPP5 PMM2 POFUT2 POLL
POLR3C POLR3D POLR3E PPIF PPIP5K1 PPME1 PPP1R15A PPP2R2C PPP2R5B PPP3CA PRCC PRDM4 PRELID3A PRKCZ PRNP PSAT1 PSMB2 PSMC4 PSMC5 PSMD1 PSMD11 PSMD12 PSMD2 PSMD3 PSME4
PTK2 PTPN1 PTPRH PTX3 PVR PWWP2B PXDC1 PYCR1 PYGB RAB11FIP5 RAB21 RAB24 RAB35 RAB36 RAB3D RAB5A RAD9A RANBP9 RASSF1 RB1CC1 RBCK1 RBM48 RCAN1 RELA REPS1
REXO2 RGMB RGPD1 RGS3 RHBDD2 RHBDD3 RHOG RHOQ RIOK3 RMND5B RNASEH1 RND3 RNF10 RNF126 RNF182 RNF25 RNF31 RNF4 RNF6 RPS6KC1 RRP12 RSL1D1 RTL6 RTN4 SAP30BP
SARS1 SCPEP1 SDF2L1 SEC11C SEC23B SEC24A SEC24B SEC24D SEC31A SEC61A1 SEC63 SEL1L SEL1L3 SELENOK SELENOS SENP5 SEPTIN5 SERPINB8 SERPINE2 SESN2 SFTPA2 SH2D5 SH3BGRL SH3BP5L SH3RF1
SH3TC1 SHC1 SHMT2 SLC10A7 SLC12A4 SLC1A4 SLC1A5 SLC22A15 SLC23A1 SLC25A25 SLC27A4 SLC35E4 SLC35F6 SLC35H1 SLC38A1 SLC39A14 SLC39A7 SLC3A2 SLC41A2 SLC43A2 SLC45A4 SLC66A1 SLC6A9 SLC7A1 SLC7A5
SLC8B1 SLMAP SLU7 SMIM29 SMOX SMURF2 SND1 SNRPA1 SNX19 SNX29 SNX9 SP6 SPART SPATS2 SPIRE1 SPRY2 SPRYD7 SPTY2D1 SQSTM1 SRMS SRP19 SRP68 SRPRA SRXN1 STC2
STIM1 STIP1 STK24 STRN3 STX16 STX18 STX3 STX5 STYK1 SUPT7L SUPV3L1 SYVN1 TAC4 TACC2 TANGO2 TAX1BP1 TBC1D10B TBC1D15 TBC1D20 TBC1D22A TBX15 TEAD3 TERF2IP TFG THAP4
TIMM44 TIRAP TLK2 TMEM106A TMEM115 TMEM154 TMEM161A TMEM198 TMEM214 TMEM268 TMOD1 TMTC1 TNFRSF10B TNFSF9 TNKS TOM1 TOR4A TPCN2 TPD52L2 TPSG1 TRIB1 TRIB3 TRIM11 TRIM2 TRIM27
TRIM39 TRIM71 TRMT2A TRMT61A TRPA1 TSPAN9 TSPYL2 TSR1 TSSC4 TTLL7 TUBB2B TUBE1 TUBGCP2 TUFT1 TULP3 TXNDC11 TYW3 UAP1 UBA5 UBASH3B UBC UBE2H UBE2R2 UBE3A UBFD1
UBQLN1 UBR2 UBR3 UBXN4 UCHL1 UFM1 UNC45A USP14 USP32 USP47 USP53 USP7 USP9X USP9Y VCP VCPIP1 VDAC2 VEGFA VEZT VLDLR VPS37A VPS4A VRK3 VSIG2 WAPL
WARS1 WBP2 WDR19 WDR26 WDR45 WFS1 WIPI1 WRN XPOT YARS1 YBX3 YPEL2 YTHDF1 YWHAG ZBTB10 ZBTB21 ZBTB43 ZC3H7A ZCCHC7 ZCCHC8 ZDHHC18 ZDHHC9 ZER1 ZFAND2A ZFAND3
ZFAND5 ZFP69B ZFR ZMYND19 ZNF132 ZNF189 ZNF197 ZNF202 ZNF212 ZNF222 ZNF23 ZNF263 ZNF275 ZNF385D ZNF394 ZNF419 ZNF426 ZNF442 ZNF550 ZNF558 ZNF655 ZNF697 ZNF699 ZNF740 ZNF761
ZNF770 ZNF773 ZNF800 ZRANB1 ZSCAN25 ZSCAN26 ZXDA ZXDB

Down-regulated or lower (1037):
A4GALT, ABHD14B, ABHD17C, ACLY, ACP2, ACP3, ACSF2, ACSL5, ACTA2, ACVRL1, ADAM22, ADAMTS2, ADAMTS9, ADAT2, ADCK1, ADD3, ADGRA3, ADGRE1, ADGRE5, ADGRG2, ADGRL2, ADM, ADORA1, ADRA1D, ADRB2,
AGGF1, AGL, AGPAT4, AKAP6, ALCAM, ALDH1A1, ALDH1A3, ALDH3A2, ALDH3B1, ALG6, ALX4, AMOT, ANGEL1, ANGPT1, ANGPTL2, ANKRD10, ANKRD29, ANLN, ANP32A, ANTXR1, ANTXR2, ANXA11, ANXA2R, ANXA8L1, APAF1,
APCDD1, APELA, APEX2, APOBEC3C, APOBEC3D, APOL3, APOLD1, APPL1, ARHGAP11A, ARHGAP18, ARHGAP19, ARHGAP24, ARHGAP28, ARHGAP42, ARHGAP9, ARL6IP5, ARL6IP6, ARLN, ARRB1, ARSJ, ASB9, ASF1B, ASIC1, ATAD2, ATF5,
ATG16L1, ATOH8, ATP23, ATP5ME, AURKA, AURKB, B3GLCT, B4GALT6, BACE1, BACE2, BAMBI, BARD1, BASP1, BAX, BBS2, BCAM, BCAT2, BCKDHB, BCL3, BDNF, BEX3, BICC1, BIRC2, BIRC3, BLOC1S1,
BMAL2, BMF, BMP2, BMP4, BMPR2, BRIP1, BRIX1, BTN3A2, BUB1, BUB1B, BUD13, C11orf68, C11orf71, C12orf60, C14orf132, C18orf54, C1QTNF1, C1QTNF2, C1QTNF6, C1RL, C2CD5, C2orf69, C4orf46, C5orf24, CA8,
CABLES1, CACNB3, CADM1, CALM3, CAMK2N1, CARD16, CARHSP1, CASP1, CASP9, CAVIN1, CBX1, CBX2, CBX5, CCDC138, CCDC28B, CCDC34, CCDC69, CCM2, CCN4, CCNA2, CCNF, CD1D, CD24, CD82, CDC25B,
CDC42EP4, CDC7, CDCA2, CDCA3, CDCA7, CDCA8, CDH11, CDH6, CDK1, CDK15, CDK2, CDKN2D, CDON, CEBPZOS, CEMIP2, CEND1, CENPA, CENPB, CEP41, CEP78, CERCAM, CHEK1, CHEK2, CHI3L1, CHIC1,
CHN1, CHRAC1, CHRM2, CHRNB1, CHST10, CIART, CLDN12, CLMP, CLN3, CMPK2, CNN2, CNNM3, CNPY2, CNTNAP3, COG4, COIL, COL8A1, COLEC10, COLEC12, COLGALT1, COPG2, COQ9, CORO1A, CPA4, CPOX,
CPPED1, CPQ, CRACR2B, CRISPLD2, CROT, CSTF1, CTSC, CTSO, CTSS, CUL4B, CX3CL1, CXCL10, CXCL11, CXCL12, CXCL14, CXXC5, CYB561A3, CYB561D1, CYB5A, CYB5R5, CYBC1, CYP2S1, DAAM2, DAG1, DCAKD,
DCBLD1, DCLK1, DCP1B, DDAH2, DDB2, DDX39B, DDX3Y, DDX60, DDX60L, DEK, DENND6A, DGAT2, DGKH, DHFR, DHRS12, DHRS3, DIXDC1, DLGAP5, DLX1, DLX2, DNA2, DNAJC14, DNAJC22, DNAJC25-GNG10, DNASE1L1,
DPM3, DPY19L4, DPYD, DSE, DSEL, DTX3L, DTX4, DUSP10, DUT, DZIP3, E2F8, ECT2, EDIL3, EEIG2, EFEMP2, EFHD2, EFNA1, EFNB1, EID1, EID2, ELOF1, ELOVL6, ENDOD1, ENTPD5, EOGT,
EPC1, EPHA4, EPHA5, EPHB2, ERAP1, ERAP2, ERCC6L, ERG28, ERGIC1, ERLIN2, ETAA1, ETF1, ETFRF1, EVI2B, EXO1, EXOC1L, EXOSC6, EXT1, EYA1, EZH2, F2R, FAABTP, FADS2, FAM111A, FAM111B,
FAM20B, FAM20C, FAM43A, FAM76B, FAM81A, FANCB, FANCD2, FANCI, FANCL, FASN, FBLN7, FBXL17, FBXO5, FCGR2A, FEN1, FERMT2, FGF14, FKBP10, FKBP7, FLOT2, FOS, FOXF1, FSCN1, FUCA1, FZD1,
FZD2, FZD7, G0S2, GALE, GALNT11, GALNT12, GALNT15, GALNT18, GALNT2, GALNT5, GAS2L3, GAS6, GATA3, GBA1, GBP1, GBP2, GBP4, GCA, GCNT1, GDAP1, GDF11, GFRA1, GGCX, GIMAP2, GINS1,
GLCE, GLMN, GLMP, GLT8D1, GM2A, GMDS, GMFG, GNAI1, GNB4, GNG2, GNL1, GNPTAB, GPAM, GPC6, GPNMB, GPR137C, GPR153, GPR162, GPR183, GPR39, GPRC5B, GPSM3, GRAMD1C, GRAMD2B, GSAP,
GSN, GSTK1, GTF2H5, GTF2I, GTF2IRD2B, GTF3C2, GTSE1, GUCD1, GULP1, H1-10, H1-2, H2AC6, H2BC5, H3-3B, HAGHL, HCAR3, HELLS, HEMK2, HERC4, HERC6, HGSNAT, HJURP, HLA-B, HLA-DMA, HLA-DMB,
HLA-DPA1, HLA-DRA, HLA-DRB1, HLA-F, HLCS, HMGB2, HMGB3, HMGN3, HMMR, HNRNPH1, HNRNPL, HOXA13, HOXC10, HOXC11, HOXC13, HPGD, HS3ST1, HS6ST1, HSD17B2, HSD3B7, HTR2A, HYAL2, ID1, ID2, ID3,
IFI30, IFI44L, IFIH1, IFIT1, IFIT3, IFITM1, IFITM2, IFNGR2, IFT81, IGFBP3, IGFBP4, IGFBP5, IGFBP7, IGSF3, IKBKE, IL11RA, IL15RA, IL1B, IL27RA, IL34, IL7, IL7R, INKA2, INO80E, INSYN2B,
IQGAP2, IRAG1, IRF1, IRF2, ISLR, ISOC1, ITGA1, ITGA2, ITGA4, ITGA8, ITGBL1, ITPRID2, IVNS1ABP, JADE2, JCHAIN, JPT1, KANK1, KANK2, KAT2B, KAT5, KBTBD6, KCNS3, KCTD12, KDM1B, KIAA0586,
KIAA2013, KIF11, KIF18A, KIF20A, KIF22, KIF23, KIF2C, KIF4A, KIFC1, KIT, KLF10, KLF9, KLHL22, KPNA2, KPTN, KRT81, LACTB, LAMB4, LAMC2, LARS2, LDB2, LDLRAD4, LDOC1, LEF1, LFNG,
LGALS9, LGR4, LHFPL6, LIFR, LIMA1, LIMCH1, LIX1L, LMNB1, LMO7, LNX2, LOC102724023, LPCAT3, LPCAT4, LRATD1, LRIG1, LRIG3, LRP11, LRRC17, LRRC20, LRRC8D, LRRCC1, LSM8, LTBP1, LUM, LYPD1,
LYPLA2, LYSET, MAF, MAFB, MANBA, MAP3K5, MAP7D2, MAPK11, MARCKS, MARCKSL1, MARVELD1, MASP1, MASTL, MATN2, MATR3, MBLAC2, MBNL3, MBOAT1, MCM10, MCM3, MCM4, MCM5, MCM7, MECOM, MED11,
MEIS1, MEIS2, MELK, MEPCE, MGME1, MIA3, MIMS2, MINDY2, MIS18BP1, MITF, MMD, MMP12, MMP24OS, MOSPD2, MOXD1, MPPED2, MRPS21, MSI2, MT1X, MT2A, MTBP, MTF2, MTHFD1, MUSK, MVP,
MXD3, MYBL1, MYCBP2, MYLIP, NAB1, NAB2, NAGA, NAGLU, NAPEPLD, NCAPD2, NCAPD3, NCAPG2, NCAPH, NCOA7, NDC80, NDUFB1, NEO1, NEURL1B, NFE2L3, NFKBIA, NFKBIE, NHLRC2, NHLRC3, NKX1-2, NMBR,
NMT2, NNT, NOG, NPAS3, NPC2, NPPC, NPTN, NPTX1, NR2F1, NREP, NRGN, NRIP1, NRM, NRP1, NT5DC1, NT5E, NUCKS1, NUDT15, NUP50, NUP85, NUSAP1, NXN, NYAP2, OAS2, OASL,
OGDH, OGFRL1, OGG1, OLFM1, OLFML2B, OLR1, OMA1, OPN3, ORAI3, OSGEPL1, P3H2, P3H3, P3H4, PADI3, PAF1, PAPSS1, PAQR4, PAQR8, PARD6B, PARP9, PBLD, PBX1, PBXIP1, PCBP4, PCDH18,
PCDHB12, PCDHB7, PCDHB9, PCDHGC3, PCLAF, PCLO, PCNA, PCYOX1L, PDE4B, PDE4DIP, PDE5A, PDE7A, PDE7B, PDGFD, PDGFRA, PDS5B, PEG10, PET100, PEX39, PGAP3, PGM2L1, PGM5, PHC2, PHF19, PHF23,
PHF6, PHF7, PHLDB2, PIEZO2, PIGC, PIGU, PIGW, PIGZ, PIK3R1, PIK3R3, PIMREG, PIP4K2B, PITX1, PITX2, PKN2, PLA1A, PLAC8, PLAU, PLEKHA5, PLK1, PLK4, PLPPR4, PM20D1, PMP22, PMS1,
PNKD, PNRC2, POLD3, POLR2L, POLR3G, POTEF, PPM1H, PPP1R21, PPP2R2B, PRC1, PREX2, PRIM1, PRKAR1B, PRKCSH, PRRX1, PRXL2B, PSG4, PSIP1, PSMB9, PSRC1, PTBP1, PTBP3, PTGER4, PTGFRN, PTGR2,
PTGR3, PTMA, PTN, PTPN12, PTPRJ, PTPRK, PTPRU, PXMP2, PYGO2, RAB11FIP1, RAB13, RAB26, RAB27B, RAB30, RAB4A, RAB7B, RAC2, RAPGEF5, RARB, RARG, RARRES1, RASGRP3, RASL11A, RASSF4, RBBP8,
RBFOX2, RBL1, RBL2, RBM23, RBM47, RBM8A, RBMS1, RBMS2, RBMX, RCAN3, RCBTB1, RCC1, RCC2, RCCD1, RCOR2, RDH10, REXO5, RFTN1, RFX5, RGS1, RHOBTB3, RIC1, RIN1, RIPK4, RMI2,
RNASEH2A, RNF150, RNF227, RNF26, RORC, RPS27L, RPS6KA1, RPS6KA3, RRAD, RTKN2, RTL8A, RTL8B, RTL8C, RTP4, RTTN, RUMY2, RUMY4, S100A13, S1PR3, SAA2, SACK1D, SAMD1, SAMD11, SAMD9, SAMHD1,
SAP30, SAPCD2, SAYSD1, SCAI, SCARA3, SCG2, SCN3A, SDC1, SDC2, SDHA, SDHAF3, SECTM1, SELENBP1, SEMA3A, SEMA3C, SEMA4B, SEMA4F, SEMA5A, SENP7, SEPTIN6, SERTAD4, SESTD1, SETDB2, SFXN3, SGO2,
SH3BGRL, SHISA5, SHMT1, SIAE, SIGMAR1, SIRT5, SIX1, SKAP2, SKIL, SLC12A2, SLC12A7, SLC12A8, SLC12A9, SLC16A3, SLC16A7, SLC1A1, SLC20A2, SLC25A12, SLC25A15, SLC25A35, SLC25A40, SLC29A1, SLC35A1, SLC35B2, SLC35G1,
SLC37A4, SLC39A10, SLC43A3, SLC4A8, SLC75A1, SLF2, SMAD6, SMAD9, SMARCB1, SMARCD3, SMIM3, SMIM30, SMPD1, SNRPA, SNRPG, SNX30, SOCS1, SOD2, SORT1, SOX4, SOX5, SP4, SPC24, SPDL1, SPIN4,
SPON2, SPPL2A, SPRY1, SPSB2, SRD5A1, SRSF2, SSBP2, SSBP3, SSBP4, SSX2IP, ST3GAL5, ST6GALNAC2, ST6GALNAC6, ST8SIA1, STC1, STIL, STIM2, STING1, STK38, STMN3, STOM, STRA6, STX10, SV2A, SVIP,
SYDE2, SYNDIG1, SYNGAP1, SYT12, SYTL2, TADA3, TAPBPL, TARBP1, TARS2, TBC1D2, TCEAL1, TCEAL6, TCF19, TCF7L2, TEAD2, TEF, TENT5A, TENT5C, TFAP2C, TFPI2, TG, TGIF2, TGM2, THEM6, THOC1,
THOC6, THRA, THY1, TIA1, TIMELESS, TIMP3, TINAGL1, TK2, TKT, TLCD1, TLE5, TLR3, TM7SF2, TMCO4, TMEM100, TMEM107, TMEM129, TMEM131L, TMEM132B, TMEM138, TMEM158, TMEM165, TMEM176B, TMEM178B, TMEM229B,
TMEM237, TMEM39B, TMEM44, TMEM51, TMEM52B, TMEM80, TMEM87B, TMOD2, TMPO, TMPRSS4, TMSB4X, TMTC4, TNFAIP1, TNFAIP3, TNFAIP8, TOP2A, TP53INP2, TPM1, TPM2, TPX2, TRABD2A, TRANK1, TRAPPC1, TREX1, TRHDE,
TRIB2, TRIM21, TRIM22, TRIM28, TRPC3, TRPM2, TSKU, TTC13, TTC14, TUBB, TUBB3, TUBG1, TWIST1, TXNDC16, TYMS, TYRP1, U2AF2, UBE2C, UBLCP1, UNK, UQCC5, USP13, USP46, UXT, VASH2,
VCAM1, VCL, VGLL4, VIPR2, VIT, VPS16, VPS8, VSIG10, VSIR, WDHD1, WEE1, WLS, WNT5B, XXYLT1, YAP1, YWHAH, ZBED5, ZBED8, ZBTB1, ZBTB14, ZBTB18, ZBTB2, ZCCHC9, ZDHHC12, ZFP90,
ZFYVE19, ZMAT3, ZNF100, ZNF184, ZNF488, ZNF519, ZNF680, ZNF681, ZNF738, ZNF93, ZP4, ZWINT

Study: GSE142210
